Organism: Homo sapiens
Source: Harmonizome dataset CMAP Signatures of Differentially Expressed Genes for Small Molecules
Set type: small molecule perturbation
Association: gene-small molecule associations by differential expression of gene following small molecule perturbation
Measurement: gene expression by microarray

Increased expression (98):
ACP3 ANKRD12 ASPH ASPHD1 ATP6V0E1 BAIAP3 CADM3 CCDC85B CD1A CD79A CNTFR COX5B CTDSPL CWH43 DGCR8 DNAJC4 DTNA EEF1D EIF5B ERAP1 EZR FHIT FOXN2 FRMD1 FSCN3
GNL3L GOLGA8A GOLIM4 GPATCH4 GSTT4 GTF2A1 H1-3 H1-4 H2AX H4C3 HSP90B1 ITPR2 KAT6A KCNN2 KIRREL1 LARP7 MAP4 MED18 MED25 MRPL52 MT1HL1 NDUFAF5 NF1 NFAT5 NOP14-AS1
NTNG1 NUCKS1 NUMA1 ONECUT2 PGK1 PLA2G2A PLEKHG3 PLK3 PMCH PODNL1 POU2F2 POU5F1B PRRC2C RAB2A RAB36 RAB6B RHAG RNF43 RPL10 RPL14 RPL27A RPLP2 RUNX1T1 S100A5 SKAP1
SLC15A2 SMPD2 SPTBN1 SRRT SULF1 SYNDIG1 TBC1D2 TIMELESS TM6SF1 TRPC5 TRPM3 TWF1 TXN UBE2I UGCG WIZ WNK1 XRCC6 YY1 ZC3H11A ZNF234 ZNF573 ZNF639

Decreased expression (100):
ZNF711 TWSG1 TGFBI ANKFY1 TNFSF12 MBTPS2 YIPF5 RIPK1 GPHN ARID5A CHRDL1 ADAM23 DOC2A SLC25A21 OCLN IPO8 SH3GLB2 SLC6A20 BRIP1 STRA6 MATN3 SUGCT HOXC11 PDE8B PODXL2
R3HCC1L IL22 GNA13 N4BP2L2-IT2 HP1BP3 PTPRS CNNM4 CGREF1 CDIP1 CYP39A1 BTF3P12 BATF3 MYO1D LIG4 NUS1P3 SLC46A3 LSM14B VCPIP1 ABHD17B IDI2-AS1 GREB1L GDAP1 MAP3K2 KIAA0319L SGPP1
NACA2 THRAP3 ALG12 GPNMB FZD8 NOL6 TET3 GRPR OGDH COL21A1 SYNGR4 EPN1 SENP7 ARSA ITM2C RAB3A NAG18 GTF2I RFPL3 PTPRU H3C1 RNF146 CLUHP3 SAMD9 ADGRB2
GBF1 ZXDB H1-0 CSF1R VLDLR SLC25A40 MYOZ3 FKBP5 TMEM230 TINAGL1 MFHAS1 TSC22D4 BET1L NEAT1 MCTP1 PSAT1 ADPRM GABRA2 OSBP2 PRSS53 ULBP2 EXOC5 B3GNT2 RAB17 TLN1

Gene list: 0317956-0000-4334
